Set: CPC001 VCAP 24H-u-74389g-10.0
Species: Homo sapiens
Database: Enrichr library LINCS L1000 Chem Pert
Set type: genes differentially expressed after treatment with a drug or compound
Resource: https://clue.io/

Up-regulated or higher (21):
- ABCG1 (ATP binding cassette subfamily G member 1)
- AKAP13 (A-kinase anchoring protein 13)
- ATP2C1 (ATPase secretory pathway Ca2+ transporting 1)
- BCAT1 (branched chain amino acid transaminase 1)
- BHLHE40 (basic helix-loop-helix family member e40)
- BLCAP (BLCAP apoptosis inducing factor)
- CCDC144A (coiled-coil domain containing 144A)
- CTBP2 (C-terminal binding protein 2)
- CYB5B (cytochrome b5 type B)
- DNAJC6 (DnaJ heat shock protein family (Hsp40) member C6)
- DSG2 (desmoglein 2)
- LSM14A (LSM14A mRNA processing body assembly factor)
- ME2 (malic enzyme 2)
- MNAT1 (MNAT1 component of CDK activating kinase)
- NOSIP (nitric oxide synthase interacting protein)
- PLS1 (plastin 1)
- PROS1 (protein S)
- PTGDR (prostaglandin D2 receptor)
- PTK2B (protein tyrosine kinase 2 beta)
- TMEM109 (transmembrane protein 109)
- ZSCAN5A (zinc finger and SCAN domain containing 5A)

Down-regulated or lower (9):
ARHGAP28, CUL9, DENR, FAM149B1, LDB3, LHX1, MROH9, TAF6, TAF7L
